Gene set: LJP006 BT20 24H-QL-XII-47-0.37
Species: Homo sapiens
Database: Enrichr library LINCS L1000 Chem Pert
Set type: genes differentially expressed after treatment with a drug or compound
Resource: https://clue.io/

Up-regulated or higher (180):
CD55, UTP14A, MAP7, CHD1, FGF13, ATF3, NOP16, IER3, PPP3R1, SERPINB2, PLIN2, SAT1, SLC7A11, SERTAD2, DNAJB9, CYP1B1, ODR4, DDX3Y, HMOX1, ANG, RRAS2, EIF1AY, GADD45A, SNAPC1, GDF15,
PHLDA2, ADPRM, CDO1, PTP4A1, GABARAPL1, SERPINE2, DNTTIP2, SPRR1B, IGF2BP2, TIMP1, PTHLH, FEM1C, GEM, TFB2M, MET, SOX9, GABPB1, S100P, CXCL14, CEBPZ, UBAP1, MAST4, EIF5, CCT6A, SIK3,
KRT6B, RIOK3, DDIT3, SNX11, CSRP2, ATF4, TNFRSF12A, PEG3, TTC4, HBB, MYC, SPRY2, FOXJ3, DUSP14, SLC30A1, RUFY3, ITM2A, ANXA1, RETREG1, TGFA, PPP1R15A, FOSL2, IGF2BP3, DDX18, RBM34,
RABGGTB, CD44, MAFG, BTG3, BYSL, KRT6A, PRRC2C, KCNK1, BRD4, KLF7, G0S2, ANKRD11, CCNH, ZNF274, RLF, PUM3, SNCA, RAB21, IRS2, KYNU, CTH, ISG20, CDKN2AIP, MTSS1, SQSTM1,
DST, FOSL1, BTG1, DNAJC6, F2RL1, ABHD4, HBEGF, MMP3, ZNF451, MFAP5, SLC35F2, RIPK2, NKX3-1, RNMT, LGALS3, MRPS30, CSGALNACT1, PHLDA1, TBC1D15, NUP58, TXNL4B, ITGA6, RND3, WDR43, KLF10,
RAB9A, RRN3, AMOTL2, NEFL, UPP1, CEMIP, PLPP3, QPCT, LOC388796, GTPBP4, DUSP1, NGDN, YRDC, FOXO1, KLF4, TIMM9, ZW10, FGG, STK26, DNAJB2, MARCHF7, ZBTB18, RPS4Y1, EGFR, C1orf50,
EPCAM, CREB5, EGR1, CELF2, IL6R, H2BC5, MAFF, DDX21, GPRC5A, CYB5R2, CLU, EMP1, H1-0, KDM5D, DLX2, IL1R2, TUFT1, EIF5B, KLF6, CYP1A1, CHIC2, EIF2S1, TGIF1, DUSP6, AGO2,
FBXO28, TAF1D, TUBB2A, KCTD5, IFRD1

Down-regulated or lower (164):
DPYSL2, SKP2, UBE2J1, ADAM10, MBOAT7, TPX2, TSC22D3, ABAT, PBK, JCHAIN, NDUFB2, GRN, PAK4, CDC20, TNFSF10, KRT4, KPNA2, CDC25B, XAF1, TRIM14, C2CD5, HSP90B1, GNG11, COL4A5, HPGD,
GNB1, B3GNT1, SCARB2, HSPA8, YWHAE, CD164, SCPEP1, CCNB1, ICMT, CPD, P4HA1, ENO1, LAMB1, TPM1, PLA2G15, TWF1, NCAPD2, HSPB1, TAPBP, LGALS3BP, NEK2, FHL1, CA12, CALU, PTP4A2,
MAGEA3, GTSE1, PBX1, CALD1, UBA7, CROT, ADD3, ACSL5, ARF3, LIG1, ARL6IP5, RIN2, AGRN, PEG10, HLTF, RPL31, AURKA, DBI, AMIGO2, PKM, BST2, DLGAP5, CCNA2, RARRES1, ARL3,
TUSC3, TFRC, ATP1B1, DHRS2, MAGED1, PDLIM3, SMARCD2, HSPA1A, IDH1, PDIA4, NR2F6, RPA1, TUBB, TOP2A, PGK1, C6orf62, KRT19, PPP1R3C, PPA2, BIRC5, SH3BGRL, TPM4, PRKCD, RGS1, TWF2,
CD46, MYLK, IGSF3, ANXA6, PIK3C2B, LIPA, NEDD9, MAGEA6, RGS4, PLK1, EFCAB14, PLAC8, KIF20A, ERMP1, CALM1, SCD, KDELR2, NDRG3, PKIA, ABR, PFN2, PGM1, LOXL2, MYCBP, RTL8C,
DAG1, TRAK2, APOL1, EFEMP1, TUBA1A, PDIA3, SLC4A4, PSCA, SRSF9, CENPF, CLIC4, PLOD1, PLCB3, TKT, SLAMF7, PDCD4, PTTG1, PNMA2, PSME1, CALM3, VTCN1, GNAS, GPD1L, RPN2, CCNG1,
MLEC, PHGDH, TYMS, C14orf132, ACSF2, ALCAM, MGAT4A, MAL, TMEM47, PSRC1, PGAM1, BCHE, DDIT4, SRGN
